28d ETN
Rattus norvegicus, Enrichr library TG GATES 2020

Set type: genes differentially expressed in rat or human cells and tissues after a compound
Resource: https://toxico.nibiohn.go.jp/english/

Genes (50):
- Lgr4 (leucine-rich repeat-containing G protein-coupled receptor 4)
- Gas6 (growth arrest specific 6)
- Epha3 (Eph receptor A3)
- Prcp (prolylcarboxypeptidase)
- Zbtb2 (zinc finger and BTB domain containing 2)
- Eif1a (eukaryotic translation initiation factor 1A)
- Serpine2 (serpin family E member 2)
- Slc44a1 (solute carrier family 44 member 1)
- Nox1 (NADPH oxidase 1)
- Casp12 (caspase 12)
- Miox (myo-inositol oxygenase)
- BCL2A1A
- Wipi1 (WD repeat domain, phosphoinositide interacting 1)
- Psd3 (pleckstrin and Sec7 domain containing 3)
- Tifa (TRAF-interacting protein with forkhead-associated domain)
- Acot4 (acyl-CoA thioesterase 4)
- Samsn1 (SAM domain, SH3 domain and nuclear localization signals, 1)
- Pm20d2 (peptidase M20 domain containing 2)
- Fam13a (family with sequence similarity 13, member A)
- Cxcl13 (C-X-C motif chemokine ligand 13)
- Cyp2a1 (cytochrome P450, family 2, subfamily a, polypeptide 1)
- RT1-CE16 (RT1 class I, locus CE16)
- Tmem144 (transmembrane protein 144)
- Podxl2 (podocalyxin-like 2)
- Slc13a1 (solute carrier family 13 member 1)
- Trib3 (tribbles pseudokinase 3)
- Sparcl1 (SPARC like 1)
- Mia3 (MIA SH3 domain ER export factor 3)
- Sds (serine dehydratase)
- Rdx (radixin)
- Dpy19l4 (dpy-19 like 4)
- Procr (protein C receptor)
- Pf4 (platelet factor 4)
- Tnfrsf9 (TNF receptor superfamily member 9)
- Crlf1 (cytokine receptor-like factor 1)
- Kmt2c (lysine methyltransferase 2C)
- Chic1 (cysteine-rich hydrophobic domain 1)
- Casp4 (caspase 4)
- Atp11c (ATPase phospholipid transporting 11C)
- Rt1-ec2 (RT1 class Ib, locus EC2)
- Anapc2 (anaphase promoting complex subunit 2)
- Ifgga2l1 (interferon-gamma-inducible GTPase 2 like 1)
- Akr1d1 (aldo-keto reductase family 1, member D1)
- Nr1d2 (nuclear receptor subfamily 1, group D, member 2)
- Mocos (molybdenum cofactor sulfurase)
- Acot2 (acyl-CoA thioesterase 2)
- Gldc (glycine decarboxylase)
- Tceal9 (transcription elongation factor A like 9)
- Smad7 (SMAD family member 7)
- Art3 (ADP-ribosyltransferase 3)
